Organism: Homo sapiens
Source: Enrichr library LINCS L1000 Chem Pert
Set type: genes differentially expressed after treatment with a drug or compound
Resource: https://clue.io/

Up-regulated or higher (77):
- CES1P1 (carboxylesterase 1 pseudogene 1)
- OLFML2B (olfactomedin like 2B)
- CHST2 (carbohydrate sulfotransferase 2)
- CLEC2B (C-type lectin domain family 2 member B)
- ERBB3 (erb-b2 receptor tyrosine kinase 3)
- CLEC1B (C-type lectin domain family 1 member B)
- CREB3L1 (cAMP responsive element binding protein 3 like 1)
- LGALS8 (galectin 8)
- NPR2 (natriuretic peptide receptor 2)
- ACYP2 (acylphosphatase 2)
- C14orf93 (chromosome 14 open reading frame 93)
- ANKRA2 (ankyrin repeat family A member 2)
- DNAI2 (dynein axonemal intermediate chain 2)
- CHML (CHM like Rab escort protein)
- ZNF79 (zinc finger protein 79)
- CAPZA2 (capping actin protein of muscle Z-line subunit alpha 2)
- PPID (peptidylprolyl isomerase D)
- KIAA0319L (KIAA0319 like)
- CAPN9 (calpain 9)
- CCHCR1 (coiled-coil alpha-helical rod protein 1)
- OR7C1 (olfactory receptor family 7 subfamily C member 1)
- CCNC (cyclin C)
- CASC3 (CASC3 exon junction complex subunit)
- MLEC (malectin)
- ATP5F1E (ATP synthase F1 subunit epsilon)
- GLO1 (glyoxalase I)
- ITPK1 (inositol-tetrakisphosphate 1-kinase)
- INVS (inversin)
- HOMER2 (homer scaffold protein 2)
- LPGAT1 (lysophosphatidylglycerol acyltransferase 1)
- ASXL2 (ASXL transcriptional regulator 2)
- FLJ42627 (uncharacterized LOC645644)
- TJP1 (tight junction protein 1)
- ELK4 (ETS transcription factor ELK4)
- RNF34 (ring finger protein 34)
- CDH15 (cadherin 15)
- AKT3 (AKT serine/threonine kinase 3)
- DNASE1L1 (deoxyribonuclease 1 like 1)
- ATG9A (autophagy related 9A)
- TADA3 (transcriptional adaptor 3)
- CA12 (carbonic anhydrase 12)
- CD44 (CD44 molecule (IN blood group))
- RFNG (RFNG O-fucosylpeptide 3-beta-N-acetylglucosaminyltransferase)
- RBMX (RNA binding motif protein X-linked)
- ALDOA (aldolase, fructose-bisphosphate A)
- CCL18 (C-C motif chemokine ligand 18)
- KNG1 (kininogen 1)
- MAP7D3 (MAP7 domain containing 3)
- CDKN1A (cyclin dependent kinase inhibitor 1A)
- AASS (aminoadipate-semialdehyde synthase)
- PIGV (phosphatidylinositol glycan anchor biosynthesis class V)
- CALM1 (calmodulin 1)
- FCER1G (Fc epsilon receptor Ig)
- DSP (desmoplakin)
- GPER1 (G protein-coupled estrogen receptor 1)
- PRPF18 (pre-mRNA processing factor 18)
- SASH3 (SAM and SH3 domain containing 3)
- IFT122 (intraflagellar transport 122)
- CD4 (CD4 molecule)
- ECPAS (Ecm29 proteasome adaptor and scaffold)
- ACTL8 (actin like 8)
- KANSL1L (KAT8 regulatory NSL complex subunit 1 like)
- NR2E3 (nuclear receptor subfamily 2 group E member 3)
- INPP5K (inositol polyphosphate-5-phosphatase K)
- KIF2C (kinesin family member 2C)
- IDUA (alpha-L-iduronidase)
- MTCL1 (microtubule crosslinking factor 1)
- GZMH (granzyme H)
- BAHD1 (bromo adjacent homology domain containing 1)
- KAZALD1 (Kazal type serine peptidase inhibitor domain 1)
- WDR83OS (WD repeat domain 83 opposite strand)
- GNA11 (G protein subunit alpha 11)
- FGFR4 (fibroblast growth factor receptor 4)
- LAX1 (lymphocyte transmembrane adaptor 1)
- CRBN (cereblon)
- ALDH9A1 (aldehyde dehydrogenase 9 family member A1)
- ABCA1 (ATP binding cassette subfamily A member 1)

Down-regulated or lower (111):
NRG1, IGFBP2, NIPSNAP1, CAP2, LHFPL6, CHRNG, RBMS1, ZSWIM1, CLN5, CHAC1, DDX19A, ADCY9, JUN, NPHS1, MIS18A, PTPRF, ZWILCH, AQP1, HGD, TALDO1, DGKG, HDGFL3, LOX, ASB8, CFLAR,
IPO7, ST3GAL6, LILRB3, RELB, ENPP1, IL22RA1, DLEC1, CELSR3, PSMB10, C1D, ANO10, CASK, ZNF821, CLTB, ITGB3, GRIN1, STK10, ZNF132, DDR2, APEH, SGF29, DHRS2, OXA1L, DMP1, ATXN10,
HNRNPA3, MBD2, DDX27, NR2F6, GNAI2, ABHD5, GATA3, ZWINT, TAF6, DENR, MBNL1, BCLAF1, NPAS2, FBXW4P1, ZSCAN5A, CPA4, ZSCAN2, JAG2, IGFBP1, ZSCAN18, HNF4A, PLPBP, TMEM230, ERG, CENPE,
PMPCA, LDAH, ARHGAP22, FAM234B, PDIA6, AP3S2, NTRK2, TANC2, FGA, AREG, CDC14B, B9D2, GRID2, ALDH18A1, BTF3P11, PNLIPRP2, TCP10L, ATXN7L1, AKR1C1, ARID1A, ADAM28, ACTL7A, AOAH, OTOF, KCTD12,
BZW1, COMMD4, CGREF1, CPED1, TGFBR2, RARB, RGS9, KCNJ16, AK2, GTF3C2, GCG

Gene list: CPC006 A673 6H-3-methyladenine-10.0
